CPC012 VCAP 24H-vu0410183-2-10.0
Homo sapiens, Enrichr library LINCS L1000 Chem Pert

Set type: genes differentially expressed after treatment with a drug or compound
Resource: https://clue.io/

Up-regulated or higher (147):
AASS, ABCA4, ABCA5, ABCD3, ACVR1, ADAMTS8, ADCY2, ADCYAP1, ADH5, AHCYL2, AIRIM, ALDOB, ALMS1, APC2, APMAP, APOE, ARHGAP33, ASMT, ATG9A, ATP2B1, ATP2B3, ATP6V0E1, B9D2, BCKDK, BMP15,
BMP7, BNC2, CACNG5, CALU, CARD10, CASP10, CAV2, CCDC92, CCHCR1, CCNA2, CDC14B, CDC25B, CDC45, CDHR1, CDK5R1, CDKN2A, CEP72, CERS4, CFH, CHN2, COLGALT2, COX7C, CPA2, CREB1, CREB3L1,
CRHR1, CSF3R, CST6, CTTN, CXCL9, CYP4F11, DCAF11, DFFB, DNAH6, DNAI2, DPF2, DPT, DPYD, DPYSL4, EDDM3B, EHD1, EHD2, ENPP1, ERAL1, ERLIN1, ESYT1, ETAA1, EXOG, FAIM, FGA,
FLJ42627, FOXG1, GAPDH, GDF10, GHR, GNL2, GRN, HBB, HDC, HEMK1, HHEX, HIP1R, HLA-DRA, HNRNPA3, HOXB8, HS3ST1, ID4, IL15, IQCH, IQGAP1, ITGA8, JUN, KCNF1, KCNJ12, LHCGR,
LONP2, LOXL2, LRFN4, LSM14A, MARCKS, MEST, NKAPD1, NOX4, NOX5, NPR2, NRG1, OAS1, PAX4, PAX8, PKP3, PLCE1, POLR2B, PPID, PTGES, PTPN13, PTPN22, RADX, RAP1GAP, RBCK1, RBM15B,
RNASET2, RNF19A, SKIC2, SLC2A6, SMYD3, SORBS3, SPAG7, SYDE1, SYNGR3, TANK, TBC1D9, TCP11L1, TDRD3, TENT4A, TLCD3A, TMEM230, TMEM97, TXNRD2, WASHC3, WSB1, XPNPEP2, ZNF132

Down-regulated or lower (126):
AAGAB ACSL5 ACSM1 ACTB ACTL6B AIF1 AMH ANKEF1 ANKRD36BP2 ANO3 ANXA2P3 APBA2 APOOL ARHGAP25 ARL6IP1 ART3 ASIC1 ATP5PF BAD BAIAP3 BAX BID BMP1 C1orf116 C2CD2
CABIN1 CACNA1A CACNB1 CALM3 CAPNS1 CAPRIN1 CBLB CCHCR1 CCND2 CD80 CD86 CDKL5 CDKN1A CENPC CHIC2 CINP CLDN9 CLINT1 CMPK1 CNIH1 CNOT7 CPNE3 CR2 CROCCP3 CSNK1G1
CTNS CTTN DAXX DBN1 DCAF6 DICER1 DLGAP1 DNAJB1 DNAJC9 EID1 EIF3K EML3 FABP7 FBN2 FCGR2C FCMR FER1L4 FERMT2 FKBP4 FLNB FN1 FN3K GABRQ GAD1 GFRA4
GLOD4 GNA11 GPRC5B GPS2 H2BC4 HACD3 HDGFL3 HNRNPH2 HNRNPH3 HSF1 IHH IL16 IL7R INKA2 JADE2 KCNK15 KCTD14 KLHL35 LILRB3 LSR MAP2K7 MYL9 NIBAN1 NPC1 NRIP1
ODR4 OXCT1 P4HA2 PAICS PCLAF PIK3R3 PIN1P1 PMM2 POLR1HASP PRAMEF11 PRKACA PROS1 PSME2 RMDN3 SMNDC1 SRCAP TARBP1 TIMM17B TJP1 TMEM242 UBE3B UBE3C WNT6 ZMYM2 ZNF10
ZSCAN12
